Silenced gene: ATP6V1G1
Species: Homo sapiens
Database: CM4AI KOLF21J CRISPRi Gene Perturbation Atlas, Harmonizome

Up-regulated genes (291):
ABCC3, ACKR3, ADGRA2, ADGRE3, AJM1, AKNAD1, ALKAL1, ALLC, ALX3, AMBP, AMDHD1, AMH, ANKRD28, ARHGEF38, ARMCX5-GPRASP2, ASB9, ASIC4, ATP13A5, ATP5MGL, ATP8B4, BEST2, BIN2, BPIFB1, BSND, BTBD19,
C1orf116, C1orf87, C22orf31, C22orf42, C8orf74, CASQ1, CCDC177, CCDC68, CCDC9B, CCN5, CD34, CD37, CD6, CDH10, CDHR5, CDRT4, CHCT1, CHI3L1, CIMIP3, CLCNKB, CLDN34, CLEC6A, CLIC5, CLRN1, CNGA4,
COL18A1, COL9A2, COMMD10, CORO6, CPTP, CRIP1, CRYBB2, CSNK1G3, CTSF, CXCL14, DNAI2, ECE2, EDAR, EMCN, ENTPD3, ERAS, ERMN, ETFA, EVPL, F2, FAM114A2, FAM153A, FAM222A, FAM90A1, FBLN7,
FBN3, FBXW9, FER1L6, FOXJ1, GABRA4, GARIN6, GBA3, GCNT3, GDPD4, GFI1, GGNBP2, GJA5, GJB3, GLYATL1B, GOLGA1, GPHA2, GPR18, GPR21, GPR34, GPR6, GPR78, GRAPL, GRM2, H1-6, H4C14,
HEYL, HLA-DMB, HLA-DOB, HLA-G, HRH4, HSD3B2, IHO1, IL17REL, IMPG2, INIP, IP6K3, ITGA10, ITGA9, IZUMO3, KCNA2, KCNH3, KCNJ15, KCNJ8, KCNK15, KCNK17, KLK12, KRABD4, KRT222, LAIR1, LANCL3,
LCN15, LCT, LGSN, LMBRD1, LMOD3, LOC122526780, LRRC43, LRRC4C, LRRC61, LTBP2, MAB21L3, MAP1LC3C, MAP3K6, MAS1, MCCD1, MESP2, MFAP3, MFF, MINDY4B, MISP, MPP4, MRAP, MRPL16, MRPL46, MS4A6E,
MUC1, MYO18B, MZB1, NAT2, NBPF8, NDRG1, NEMF, NFAM1, NPIPA5, NPPC, NQO1, NR1I3, NR4A2, NR6A1, NRROS, NUDT18, NWD1, NWD2, OPN1SW, OPN3, OPRM1, OR56A3, PABPC1L2A, PCDH17, PCDH20,
PCDH9, PCDHB9, PDE6A, PDF, PGCKA1, PIK3C2G, PKD2L1, PLB1, PLCZ1, PODNL1, POLR2B, POPDC2, POU3F3, PPBP, PPP1R36, PRAP1, PRM1, PRMT9, PROM2, PRRT4, PRSS22, PTGER2, PTPRB, REELD1, REP15,
RERGL, REXO1, RIMBP2, RIT1, RNASEH2B, RNASEL, RNF222, RPP21, RSPH1, RTBDN, RTP1, S100Z, SALL4, SCD5, SCRT2, SEMA3G, SEPTIN14, SERF1A, SERPINA10, SGCA, SHC4, SHD, SHISA7, SIAE, SIGLEC16,
SLC16A11, SLC22A10, SLC5A8, SLC6A17, SMG9, SMIM36, SMIM41, SOX30, SP2, SPATA9, SPATS1, SPC25, SPEGNB, SPHK1, SPMAP1, SPMIP9, SSR3, SSRP1, STAB1, STAB2, STAP1, STYXL2, SULT1E1, SULT2B1, SVOP,
SYT14, TAPBPL, TBX6, TDRD10, TEX11, TEX38, TG, THTPA, TIGD3, TM4SF19, TMEM184C, TMEM216, TMEM221, TMEM276-ZFTRAF1, TMEM63A, TNIP3, TNNI1, TRPC5OS, TRPM1, TSGA10IP, TSLP, TTLL10, TTLL2, TYR, UQCRHL,
USP27X, VAX2, VEGFD, VIT, VN1R1, VSIG10L, VSTM1, VSTM2B, YKT6, YY2, ZNF436, ZNF582, ZNF610, ZNF835, ZNF98, ZRANB2
